# CPC001 PC3 24H-ntzdpa-10.0

Organism: Homo sapiens
Source: Enrichr library LINCS L1000 Chem Pert
Set type: genes differentially expressed after treatment with a drug or compound
Resource: https://clue.io/

Up-regulated or higher (16):
- IL16 (interleukin 16)
- LARP1 (La ribonucleoprotein 1, translational regulator)
- PTK2B (protein tyrosine kinase 2 beta)
- HNRNPH3 (heterogeneous nuclear ribonucleoprotein H3)
- APMAP (adipocyte plasma membrane associated protein)
- CDC14B (cell division cycle 14B)
- FGA (fibrinogen alpha chain)
- OR10J1 (olfactory receptor family 10 subfamily J member 1)
- ADRA1A (adrenoceptor alpha 1A)
- BAHCC1 (BAH domain and coiled-coil containing 1)
- ENPP1 (ectonucleotide pyrophosphatase/phosphodiesterase 1)
- TMEM230 (transmembrane protein 230)
- ADH5 (alcohol dehydrogenase 5 (class III), chi polypeptide)
- HLA-DRA (major histocompatibility complex, class II, DR alpha)
- HNRNPH2 (heterogeneous nuclear ribonucleoprotein H2)
- ATF1 (activating transcription factor 1)

Down-regulated or lower (4):
- DSN1 (DSN1 component of MIS12 kinetochore complex)
- HUS1 (HUS1 checkpoint clamp component)
- PDE4DIP (phosphodiesterase 4D interacting protein)
- PRKCI (protein kinase C iota)
